# BRD-A24643465_homoharringtonine_PC3_6.0_h_10.0_um

Organism: Homo sapiens
Source: Harmonizome dataset LINCS L1000 CMAP Signatures of Differentially Expressed Genes for Small Molecules
Set type: small molecule perturbation
Association: gene-small molecule associations by differential expression of gene following small molecule perturbation
Measurement: gene expression by L1000 assay

Increased expression (199):
1060P11.3, ABLIM1, ACKR1, ADAMTS1, ADM, ALCAM, AMIGO2, AMOTL2, ANXA1, APOLD1, AREG, ARHGAP15, ARHGAP29, ARID5B, ATF3, BAMBI, BHLHE40, BIRC2, BIRC3, BMP2, BTG1, BTG2, C7, CADM1, CCL20,
CCN1, CCN2, CCNL1, CD55, CDKN1A, CITED2, CLDN1, CLK4, COL14A1, CXCL1, CXCL2, CXCL3, CXCL5, CXCL8, CYTH1, DDB2, DDIT3, DEPP1, DLX2, DNAJB4, DUSP1, DUSP10, DUSP14, DUSP5, DUSP6,
EDN1, EFNA1, EGR1, EGR2, EMP1, ERBB4, EREG, ETS1, F2RL1, F3, FILIP1L, FOSB, FOSL2, FOXO3, G0S2, GABARAPL1, GABBR2, GADD45A, GADD45B, GATA3, GATA6, GEM, GSTM3, H1-2, H2AC14,
H2AC6, H2AC8, H2BC10, H2BC12, H2BC12L, H2BC21, H2BC4, H2BC5, H2BC6, H2BC7, H2BC8, H2BC9, H3-3B, H3C10, H4C8, HBEGF, HDAC9, HEG1, ICAM1, ID2, ID4, IER2, IER3, IER5, IGF1R,
IKBKE, IL1B, IL6, IRF1, IRS1, IRS2, JUN, JUNB, JUND, KCNJ16, KHDRBS1, KLF10, KLF4, KLF6, KMO, KRT7, KYNU, LDLR, LIF, LIMCH1, LIPG, LTF, MAFF, MAPK1IP1L, MCL1,
MMP7, MOK, MPO, MYC, NEAT1, NEDD9, NFIL3, NFKBIA, NR3C1, NR4A1, NR4A2, NR4A3, NRG1, NRIP1, ODC1, PDE4D, PDHX, PDLIM5, PEG3, PHLDA1, PLAU, PLK2, PMAIP1, PPFIBP2, PPP1R15A,
PSPC1, PTBP2, PTGS2, RBKS, RELB, RGS1, RGS2, RHOB, RND1, RRAD, RSRC2, SAT1, SELE, SIK1, SLC16A6, SLC2A3, SMAD3, SOCS3, SOX4, SOX9, SQSTM1, SRSF7, TAF1D, TBC1D31, TBX3,
TFF1, TGIF1, THBS1, THUMPD2, TIPARP, TM4SF1, TNFAIP3, TNIK, TP53, TRIM16, TSC22D1, TSC22D2, TUFT1, TXNIP, VCAM1, VNN1, VWF, WSB1, YPEL5, ZBED2, ZC3H12A, ZFAND5, ZFP36, ZNF586

Decreased expression (83):
SDC2, PCOLCE2, CSTA, PCOLCE, CEACAM1, SERPINB3, PSPH, SEMA4C, PSAT1, RNASET2, SNX6, DUSP7, AQP3, GALNT1, ECI2, GAL, DPYSL2, PI3, CTSH, ITPR3, C1QB, CCNA2, ATP1B3, TMEM97, PPP1R14B,
NETO2, CDC25A, PIR, GNPTAB, CA12, PGK1, PTEN, HOXB7, TSPAN13, COL3A1, EPRS1, EMP2, CLCA4, BCHE, CALU, NMU, CTSL, CDK2AP1, BNIP3L, SCD, PRKCD, GRN, NRIP3, FASN, SEMA3F,
FKBP1B, GLUL, PPP1R3C, MLEC, MAN1A1, HSD17B2, HSPA2, OAT, UCP2, TM9SF2, P4HA1, HSPA1A, RNASE1, IMPA2, BCAT1, ESRP1, FAR2, APLP2, RCN2, SERPINB4, CEACAM5, GDE1, SFN, ARPC1B, TMEM45A,
KRT1, ASNS, OLFML3, CALM1, LIPA, BLCAP, AGPAT5, HSPD1
